# CDK7_knockdown_138_GSE31534

Organism: Homo sapiens
Source: Enrichr library Kinase Perturbations from GEO
Set type: genes differentially expressed after knockdown, knockout, mutation or overexpression of the named gene
Resource: http://www.ncbi.nlm.nih.gov/geo/

Up-regulated or higher (300):
SLC24A3, ZNF155, OSR1, SNX12, LINC01300, GSPT1, LOC728805, TRIO, SFTA1P, INSYN2A, BRD10, KLRC4, LOC100507534, MUC3B, BRDT, LOC157503, UMODL1, PPP3CB, NOTCH1, GTF2H5, LOC101928167, STS, VPS36, SOAT1, RNF217-AS1,
RALBP1, CLDN20, MAPK1, FDPSP2, MTG2, SLC12A4, KXD1, USP22, PDE7A, TLK2, ZMAT1, TWSG1, SRC, LOC101928283, KRTAP5-AS1, KRT19, FAM86C1P, GCSAML, ZNF324B, MBNL1, ELANE, TEPSIN, CT62, CXCL6, RAPGEF1,
GLS, ELF5, CCDC144A, ZER1, HIPK2, BNIPL, ZNF33A, HGSNAT, FLJ41170, CUL3, LOC100130950, SERTAD4BP, PKN2, PKD1L1, CLBA1, AKAP9, SLC8A1-AS1, EBF2, KATNAL2, NEGR1, LOC157273, DYNLT5, FAM149A, TPR, TSC22D1-AS1,
MMP20, WTAP, TSGA10IP, CST11, GUCY1A2, LOC221272, C14orf180, MMP13, SH3GL1P1, TBC1D14, SLFN13, TREH, SLC41A3, HIPK3, STARD7-AS1, SOX7, TAF6, E2F3, LRRN1, HAPLN4, APOA2, KLHL3, ENTPD5, ZNF775, MYO7B,
RO60, LOC100507389, PPP6C, SERPINA6, FAM124B, PURB, TOX3, TBX6, SLC14A1, HNRNPU, CPS1-IT1, ERMN, SFPQ, CHRM3-AS2, HMGA2, ATP1B3, GPLD1, BMP3, ZNF493, ABCC6P1, CCDC120, HIPK1, BMPR1B, SLC41A2, CIMIP1,
IGSF9, RHO, MED13, LINC01490, ZNF837, MCM8, TANGO2, LARP4B, NUP188, BPY2, STAP1, IFNAR2, DIAPH2-AS1, MTTP, COMMD9, TRDN, CAPZA1, CCDC47, LOC100128176, KIR2DS2, TMEM59, CROCCP3, UNGP2, FAM168B, TBX5,
RTN1, CIMIP2B, TVP23A, HAPLN2, DEUP1, ENAH, UBE2I, RAC2, MTF1, MYO10, B4GALT3, FAM9B, IPPK, KAT6B, PLCL1, TOX4, HOXA3, HOXD3, SYNC, TMEM165, BLTP3B, ATP6V1G3, DRD5, AKAP14, CP,
TSPAN4, STXBP4, DPPA4, COL20A1, LINC00906, TAS2R39, STXBP5L, GPD1L, POF1B, PDCD6IP, PATL2, EMX2, FRK, RPLP1, CEP83-DT, LINC01091, LOC101928388, B3GAT2, ASPN, ZSCAN2, FIZ1, ZKSCAN7, LOC101928519, UBR2, METAP1D,
FRS3, CRACDL, CACNB4, DCLK1, LOC100049716, OSTM1-AS1, LOC286382, ARHGEF12, SCIN, SLC36A1, DIS3L2, LRRC8A, LOC100129648, FGF7, PCNX1, CYLD, TMED10, MUC16, LOC283665, COX8C, PRRC2B, DRAXIN, C2CD4B, OTULIN, ZNF84,
ASIC2, ELL, CR1, IRX2, CSRNP3, ARHGAP27, DNAAF11, C6orf62, H2BC5, TMED6, RTF2, KLB, CASC2, DIP2A, S100A7, SLC24A5, LOC101929089, DSTNP2, PRSS35, SGCA, NDUFAF8, CELA2B, ADRB3, RGL4, PRDM10-DT,
FASTK, FCRL2, PANTR1, GADL1, LOC440117, CDH20, LRRFIP2, LINC00221, PLLP, PCDHGB6, OR2F2, ARL6, XYLT2, PRO1596, COX7B, MIR137HG, LINC01106, TMEM167A, PRNT, GFRA4, RBFOX2, FBXL8, LOC100507201, LENG9, RAP1GDS1,
RMC1, NSUN7, TACSTD2, LINC01348, PIGF, TNFSF14, FUT8-AS1, C4BPB, USP16, LOC101928861, IPMK, UBN2, LINC00880, LOC100288238, LRCH1, OSTM1, LRTM1, CIP2A, DENND4C, CACUL1, MELTF, PGM3, TSNAX, ZCWPW2, SCARNA17

Down-regulated or lower (300):
A2ML1, AASDH, ABCC13, ABCE1, ACO2, ACOT6, ADAMDEC1, ADAMTS17, ADCY5, ADGRF4, ADGRG3, ADH1B, ALDOAP2, ALOXE3, ALS2CL, ANKRD33B, AQP4, AQP5, AQP6, ARHGAP18, ASB11, ATP13A3-DT, ATP23, ATP4B, ATP5PO,
ATP8B1, B3GAT1-DT, BBS9, BFSP2-AS1, BHMT, BMP7, BOLL, BSPRY, C1QB, CACNA2D3, CACNB2, CALML4, CCDC171, CCIN, CCNT2-AS1, CD300A, CD36, CD52, CD86, CDC14C, CEACAM21, CEACAM3, CFAP107, CFAP221, CFAP57,
CFTR, CGAS, CHDH, CHKB-DT, CHRNB4, CLDN10-AS1, CLDN14, CLECL1, CLSTN2, CNN1, CNTNAP5, COG4, COL14A1, COX14, CPEB2-DT, CROCC, CRTAC1, CRYBG2, CSPG4P5, CUTC, CYB5D2, CYP2J2, CYP3A4, DCP1A, DHRS9,
DIPK1C, DKKL1, DMC1, DNM1P46, DPEP3, DYM, EFCAB14, EFHC2, EFNA2, EGFLAM-AS4, EMX2OS, F12, FAM174B, FARS2, FCRL3, FGF13-AS1, FGFR2, FHIP2B, FLJ35816, FOXG1, FOXN1, FUT4, GABRD, GABRP, GAD2,
GALNT14, GALNT18, GARIN2, GARIN3, GATA5, GATA6-AS1, GEMIN7, GGN, GGT1, GGT5, GIMAP1, GIMAP6, GJA8, GLYATL1, GNB3, GOLM2, GPR35, GPR78, GPRASP3, GSDMC, H2AC15, HAP1, HAUS1, HBM, HLF,
HMGCS2, HOPX, HRC, HYKK, JAG2, KBTBD12, KCNB1, KCNE3, KCNK9, KIF26B, KIR2DL2, KLHDC9, KLK8, KRT35, KRT75, KSR1, L3MBTL1, LCK, LILRA2, LILRA4, LILRA5, LINC00161, LINC00689, LINC00929, LINC01088,
LINC01260, LINC01360, LLGL1, LOC100129112, LOC100130741, LOC100131053, LOC100505878, LOC100506274, LOC100506354, LOC101927292, LOC101928201, LOC101928273, LOC101928663, LOC101928700, LOC145474, LOC149351, LOC283278, LOC340074, LOC400622, LOC440149, LOC441528, LOC729324, LRP2, LRTOMT, LY9,
MAP2, MAP3K13, MAPT-AS1, MCHR1, MED4, MEP1B, MERTK, MIA3, MICOS13, MISFA, MMP28, MOBP, MPZL2, MRGPRF-AS1, MT-CO2, MTBP, MUC12, MYH11, MYH6, MYO15B, MYRF-AS1, NAA20, NEUROD2, NLRP12, NMRK1,
NNT, NR1I3, OBSCN, OFCC1, OOSP2, OPRPN, OR13C4, OR7C2, OVOL1, P2RX2, PAK5, PAMR1, PAX6, PCDH19, PFKP, PGS1, PIGC, PIPOX, PNLDC1, PNMA3, POLD3, POM121L9P, POU2AF1, PRDM14, PRO1082,
PSME3IP1, PTK6, PTPN18, PTPRD, PTPRS, PTTG3P, PYM1, QDPR, RAD23B, RARRES1, RASAL1, RBM24, RBMS2, REPS2, RGS16, RNF181, RPP25L, RPS4Y1, SAMD10, SCML4, SDR42E1, SERP2, SERPINB13, SERTAD4, SIX3,
SLAMF7, SLC17A3, SLC25A42, SLC40A1, SLC4A9, SLC5A1, SLIT3, SNUPN, SNX20, SNX32, SOX1, SPG21, SPOCK2, SRPX2, SSMEM1, STMN1, SULT1A1, SULT1E1, SVEP1, TBXT, TCAM1P, THPO, THSD7A, TLR7, TMC1,
TMEM177, TMEM232, TMEM273, TMOD1, TNRC18, TRAF3IP3, TRAV8-3, TSGA13, TSHR, TSPAN16, TTC4, TTLL2, TXNRD2, TYR, UBE2D1, ULK2, USP4, VNN3P, WDFY3-AS2, WDPCP, WWTR1-AS1, XPNPEP2, ZBP1, ZFY-AS1, ZKSCAN3

Study: GSE31534
